Organism: Homo sapiens
Source: Harmonizome dataset Tahoe Therapeutics Tahoe 100M Perturbation Atlas
Set type: drug perturbation
Association: gene-drug perturbation associations by differential expression of gene following drug perturbation
Measurement: gene expression by RNA-seq

Increased expression (100):
GAPDH, HSP90B1, RPS3, PABPC1, TMTC2, P4HB, PDE4D, ENO1, TBC1D22A, MT2A, FAM13A, EGR1, ARRDC3, AKAP9, VOPP1, RPL37A, RPS8, RPS12, GNPDA1, PHLDA1, ANK3, TTC3, FTH1, RPL35A, RAD51B,
MCTP1, HMGA1, NR4A1, IRS2, PCBP2, RPL5, RPL11, TNRC6B, AGAP1, SEC61G, PLEC, PRELID2, TPT1, EEF1G, CALR, PTEN, PER2, RPS25, RPS6, CD99, RPS2, INTS6, FHIP1A, CPE, NR4A3,
RPL7, GPC6, RPS27, RUNX1, RPS29, HYOU1, RERE, RPL23, HNRNPA1, RALGAPA2, GOLGB1, FAAH2, NAALADL2, EEF2, BPTF, RPL36, MINDY2, MKI67, RPL13A, KTN1, SLC6A6, LIMCH1, LGALS12, DOCK5, TBL1X,
TTC39C, GPHN, ELF3, APLP2, CNTN1, SLC9D1, NAP1L1, ATXN7, AFF1, SLC16A3, PRKD1, HUWE1, HNRNPA2B1, CIB1, P4HA1, MBNL2, RPL17-C18orf32, EYA2, GANAB, PFN1, RACK1, RPL26, NFKBIA, MIDEAS, ANKRD11

Decreased expression (100):
TXNRD1 LMO7 THSD4 ERO1A OSMR LAMC2 H1-0 PTGS2 PTPRM ERRFI1 AKR1C1 STC1 SLTM BZW1 CXCL8 TES SCEL SOD2 PTPN12 FTL RICTOR HSPA5 FNDC3B DDX17 PHLDB2
CD55 ASPH NAMPT RAP1B YWHAZ ZC3H11A NABP1 PDLIM5 ELL2 RAB27B BTG1 ETS1 CDCP1 USP53 SMURF1 NFE2L2 TOP1 SRGAP1 NF1 MYO1D ITGB1 GSK3B PATJ IER3 BMAL2
ACSL3 ZFC3H1 ATP13A3 PARP14 NPC1 PGK1 BRIP1 ACTG1 GM2A TSC22D2 STAT1 CEMIP RAB10 HDLBP ZFAND3 GRAMD1B KDM3A ATP2B1 PPP2R2A LANCL2 RASA2 ADGRF1 AKAP12 AKAP13 ARHGAP32
SEPTIN10 TRIP12 STRN3 SPAG9 NDRG1 PNRC1 NT5C2 RTN4 CTNNA1 RPS6KA3 GLS2 ADAM17 FGD6 SIPA1L1 ARFGEF2 MAP3K20 SP100 CALM1 CAPZA2 FBXO11 SAMD4A MARK3 NCOA3 SENP5 USP34

Gene set: Ponatinib_NCI-H1573
Ponatinib perturbation in NCI-H1573 cell line (Tahoe Therapeutics)
